Organism: Homo sapiens
Source: Harmonizome dataset NIBR DRUG-seq U2OS MoA Box Gene Expression Profiles
Set type: drug perturbation
Association: gene-drug perturbation associations by differential expression of gene following drug perturbation
Measurement: gene expression by RNA-seq

Increased expression (23):
MYEOV, RPS2, SH3BGRL3, FTL, FTH1, NME4, HCFC1R1, PPP1R14B, MT2A, MT1E, OCIAD2, RPSA, RPL4, ITM2C, ATF4, CAV1, RPL29, SLC25A39, TMSB10, MRPL34, AURKAIP1, GPR176, SERF2

Decreased expression (19):
- DHRS2 (dehydrogenase/reductase 2)
- PMM1 (phosphomannomutase 1)
- MAGED1 (MAGE family member D1)
- CCT7 (chaperonin containing TCP1 subunit 7)
- LAMTOR4 (late endosomal/lysosomal adaptor, MAPK and MTOR activator 4)
- RRM2 (ribonucleotide reductase regulatory subunit M2)
- IDH2 (isocitrate dehydrogenase (NADP(+)) 2)
- MYL6 (myosin light chain 6)
- UBE2C (ubiquitin conjugating enzyme E2 C)
- LSM7 (LSM7 homolog, U6 small nuclear RNA and mRNA degradation associated)
- ATOX1 (antioxidant 1 copper chaperone)
- DTYMK (deoxythymidylate kinase)
- SAFB (scaffold attachment factor B)
- CCDC167 (coiled-coil domain containing 167)
- GSN (gelsolin)
- PPP1CA (protein phosphatase 1 catalytic subunit alpha)
- RAD9A (RAD9 checkpoint clamp component A)
- RPS5 (ribosomal protein S5)
- ARF5 (ARF GTPase 5)

Gene list: BA-86-AL61_1uM
Dose=1uM, Dasatinib, Inhibitors of Signal Transduction Pathways;Bcr-Abl Kinase Inhibitors;Src Kinase Inhibitors;Bruton's Tyrosine Kinase (BTK) Inhibitors targeting ABL1, ABL2, BTK, FYN, LCK, MAPK12, SRC, YES1 (Novartis, 3062316)
Link: https://pubchem.ncbi.nlm.nih.gov/compound/3062316
